CPC020 PC3 6H-podofilox-10.0
Homo sapiens, Enrichr library LINCS L1000 Chem Pert

Set type: genes differentially expressed after treatment with a drug or compound
Resource: https://clue.io/

Up-regulated or higher (9):
- ARID3B (AT-rich interaction domain 3B)
- HAVCR1 (hepatitis A virus cellular receptor 1)
- MTCL1 (microtubule crosslinking factor 1)
- NOS3 (nitric oxide synthase 3)
- NPBWR2 (neuropeptides B and W receptor 2)
- NRSN2 (neurensin 2)
- NRTN (neurturin)
- TBXA2R (thromboxane A2 receptor)
- TFDP1 (transcription factor Dp-1)

Down-regulated or lower (15):
- TOR1A (torsin family 1 member A)
- HNRNPH3 (heterogeneous nuclear ribonucleoprotein H3)
- ITGA2B (integrin subunit alpha 2b)
- KCND3 (potassium voltage-gated channel subfamily D member 3)
- CALU (calumenin)
- EPS15 (epidermal growth factor receptor pathway substrate 15)
- HDAC6 (histone deacetylase 6)
- LOC100508797
- KIF18B (kinesin family member 18B)
- ATP2B2 (ATPase plasma membrane Ca2+ transporting 2)
- ADAMTS7 (ADAM metallopeptidase with thrombospondin type 1 motif 7)
- ODR4 (odr-4 GPCR localization factor homolog)
- ATF1 (activating transcription factor 1)
- IL16 (interleukin 16)
- ANAPC5 (anaphase promoting complex subunit 5)
